Organism: Homo sapiens
Source: Enrichr library LINCS L1000 CRISPR KO Consensus Sigs
Set type: genes differentially expressed after knockdown, knockout, mutation or overexpression of the named gene
Resource: https://maayanlab.cloud/sigcom-lincs/#/Download

Up-regulated or higher (245):
A2M, ABHD4, ACP6, ADAM10, ADD3, ADIRF, ADORA2B, AGR2, AHNAK, AK4, AKAP1, AKAP11, AKR1C3, ALDH1A1, ALDH1A3, AMZ2, ANGPT1, ANXA1, ANXA11, ANXA2, AQP3, ARHGEF3, ARL6IP5, ASPH, ASRGL1,
ATP1A1, BAMBI, BAX, BBX, BHLHE41, BICD1, BLNK, BTG2, C3, CAPN2, CAPNS1, CAST, CAV1, CBR3, CD3D, CD74, CD79A, CDC45, CDK14, CDKN1B, CEACAM5, CEACAM6, CEACAM7, CEMIP, CENPE,
CFI, CHD7, CHEK1, CIAO3, CLC, CLCA1, CLEC2B, CLIC5, CLMN, COG7, COL15A1, COXFA4L2, CPE, CXCL1, CXCL3, DCXR, DDX39A, DENND2D, DPH5, DTX4, DUOX2, DYNC2H1, EIF1AY, EIF4B, ENPP2,
EPS8, EPS8L1, ESD, FABP5, FAR2, FASN, FBL, FCGBP, FRZB, FUT8, GAPDH, GBP2, GDF3, GJA1, GLG1, GPI, GZMB, HLA-DRA, HLA-DRB1, HNMT, HOXB2, HPCAL1, HSD11B2, ID3, IFI16,
IMPDH2, IRAK3, ITGB4, ITM2A, IVNS1ABP, JAK1, JCHAIN, KCTD12, KDM3A, KDM5D, KRT7, KRT8, L1TD1, LASP1, LGALS3, LGMN, LLGL2, LRP4, LTA4H, MAGEA12, MAGEA3, MAGEA6, MAL, MAP2K6, MARCKS,
MBNL2, MCAM, MDFIC, MECOM, MIA, MLPH, MME, MMP1, MRPL12, MTF2, MUC16, MUC2, MUC4, MUC5AC, MUC5B, MVP, MYH10, MYO5C, MZB1, NANOG, NDUFV2, NEBL, NHERF1, NKX3-1, NPIPB3,
NPR3, NPY1R, OPHN1, ORC1, PAK1, PCCA, PDGFA, PDHX, PDZD2, PIK3IP1, PIP4K2A, PLBD1, PLCB4, PLCE1, PODXL, POU2AF1, PPARG, PRKACA, PRKACB, PRKD3, PRMT1, PSCA, PSMG1, PTGER2, PTPN4,
PTX3, PWP1, RAB40B, RAP2A, RARRES1, REEP5, RFNG, RGCC, RGS5, RIPK4, RNASE6, RNASET2, RPA3, RPS4Y1, RPS6KA1, RPS9, RRAS2, RUBCNL, S100A10, S100P, SCGB1A1, SCGB2A1, SCNN1A, SDF2L1, SELENBP1,
SELENOP, SERPINA1, SERPINA5, SERPINB9, SERPINI1, SESN1, SGCB, SHMT1, SIDT1, SLC12A2, SLC26A2, SLC27A3, SLC39A8, SLC4A4, SLC6A14, SPART, SPDEF, SPINK4, ST3GAL4, ST6GALNAC2, STEAP1, TBC1D31, TCEA1, TCF7, TCN1,
TDRD3, TF, TFF1, TIMM9, TIMP4, TM9SF3, TMEM243, TMT1A, TP53, TP53BP1, TPM4, UCKL1, UCP2, VWF, YBX3, YLPM1, ZFP36L1, ZMIZ1, ZNF395, ZW10

Down-regulated or lower (241):
DPYSL3, ALDH8A1, NELFB, ABCC4, IFIT1, RBPMS, ELN, LEPR, R3HDM4, SUCO, TSPO, PSMD5, TCTA, RBP1, APOC3, MYBPC1, CRISPLD2, APOM, CXCL10, OAS2, CDK9, C1S, INHBA, PDLIM5, POMZP3,
NSMF, KLF10, ATF3, CDKN1A, IL1RN, BRD3, CCN3, IGF2BP3, BCL7B, GNG10, IFIT3, SLIT2, KCTD5, KEAP1, MFAP5, IMPA2, TYROBP, SFRP1, IGFBP5, DSP, S100A8, AREG, CAPZA2, ITGAM, NR2F1,
KANK1, MED27, FLG, RTN2, HACD3, ACTC1, DLK1, CRCT1, GREM1, GADD45B, FGF13, RXRA, TCIM, MAOB, FOXC1, DPYSL4, LAMP3, TMEM158, UBAC1, VAMP8, NOTCH2, RSAD2, SFRP4, SLC30A1, CASP2,
CSTA, DUSP5, FST, GCH1, ZFPM2, DCN, CCN5, IFI6, TPSAB1, ECI1, GAL, TLK2, TNFAIP2, KIF20A, VSNL1, CIAPIN1, PRC1, CHI3L1, GAS1, CRABP1, DNAJA3, CFD, RAI14, KIF14, KRT6A,
FUBP3, COL14A1, IGFBP6, PRDX2, PAEP, FBLN1, ELAVL4, SPRR1B, TOR1B, VEGFC, FBXW2, UGCG, ADCY9, USP20, SLC2A6, HERC6, TTR, MYO6, GAS6, APBA2, CLTB, MALL, TSPYL5, SPRR2B, PDGFRL,
TBX3, PTTG1, KRT15, LUM, CADM1, LPAR1, CLPX, BAG2, TYMP, SRD5A1, TNNT1, KLHL9, PRSS3, CILP, PLOD1, BTBD3, SLC75A1, FILIP1L, TDRD7, RFC5, PLK2, NBL1, NXN, HMGB3, C1R,
SERPINE2, LY6E, DSG1, DKK1, APOBEC3B, CXCR4, MFHAS1, FOXF2, TOR1A, MGAT2, VGLL4, NTRK2, GAPVD1, ARG1, HSPA1A, CSRP1, SPRR1A, NUTF2, ST6GALNAC5, TLE4, CPB1, OLFM1, LRRC15, GSTT2, HOPX,
HSDL2, GSDME, INSM1, HSD17B6, MFAP3L, KIAA0930, MT1M, MRPS2, COL10A1, GOLGA8A, TMSB15A, IFIT2, RELB, AADAC, ITGB2, EIF5A, CHAC1, RELN, SNX11, ASPN, PTGIS, TMOD1, RGS4, CITED2, TPSB2,
IFI44L, ASS1, PTGS2, RNPS1, BDNF, CYP2A6, GLS, PERP, NPTX1, CXCL11, KRT6B, TUBB4B, SST, NSDHL, HAL, ASNS, SDS, TACSTD2, KCND3, APLP2, KRT14, PCNA, NUSAP1, MT3, CTSB,
GNAL, ENO3, PDLIM4, MTTP, G3BP1, KRT13, HNRNPH2, ZBTB18, PCP4, DPM2, NCAM1, SFN, LTBP1, IDO1, COL11A1, TUBB6

Gene list: SYK
